Organism: Homo sapiens
Source: Enrichr library LINCS L1000 Chem Pert
Set type: genes differentially expressed after treatment with a drug or compound
Resource: https://clue.io/

Up-regulated or higher (55):
ACTL7B, ACTL8, ADCYAP1, ADM, AHSA1, APOE, ARHGAP12, ASRGL1, C5, CACNG4, CACNG5, CAPN10, CDC45, CDHR1, CENPS, CEP76, CFH, CHRNG, CLPB, CMAS, COL8A2, COPZ2, CRLF2, CROCC, CSNK1G1,
CYP51A1, DEXI, DGCR11, DPM2, EHD3, EPB41L2, EPOR, ERLIN1, EZH2, FZD1, GBX2, GYPA, HEMK1, HEY1, HLTF, HOMER2, HSD17B11, MPC2, NOSIP, NR3C1, PKP3, PPARG, PTK2B, SLC14A2, SMNDC1,
SYK, SYNGR3, TCERG1, UBQLN2, UTP14A

Down-regulated or lower (21):
ADAMTS7, ANKRD2, ANO10, APMAP, CALU, CCL22, CDC14B, ENPP1, HUS1, IL16, IL22RA1, PDE4DIP, PKLR, PRKCI, RETREG2, STAMBP, TAPBPL, TAX1BP1, TDRD3, TMEM230, TMEM97

Set: CPC008 A375 6H-vu0365114-2-10.0
